Organism: Homo sapiens
Source: Enrichr library LINCS L1000 Chem Pert
Set type: genes differentially expressed after treatment with a drug or compound
Resource: https://clue.io/

Up-regulated or higher (110):
MIA2, SYNRG, GPER1, TJAP1, EGF, DICER1, PRKCI, CHD5, CTRB2, GNL3L, DACT1, HSP90B1, OPRM1, CST8, AMOT, EP300, MPP3, ZXDB, ULK2, AKR7A2, CLU, TP53BP1, MELK, PPWD1, GABPB1,
LAMB4, GNS, ADCYAP1, LIG3, PLXNB1, IDUA, DKFZP434A062, MVB12B, TMT1A, COPS8, NTRK2, NPAS1, SHC1, KNL1, CYTH2, ADH5, EHD2, ADCY9, CFH, ESR1, HIGD2A, MAPRE3, CCKBR, FBXO24, KLHL27,
ZWILCH, CYP2A7P1, ADCY3, CDKN2D, HUNK, IGF2R, RENBP, KIF22, AKIRIN2-AS1, FERMT2, CNDP2, PTPRJ, ZWINT, DUSP22, COPS7B, TFB2M, CD6, BLNK, LMO4, NRG1, IGFBP1, SYNE2, GLRX, FMO5, CCNA2,
HIGD1B, HUS1, PTPRC, SLC38A6, SLC26A1, ENSA, RELB, SNX6, PLA2G2E, NOX4, PKP3, STIMATE, CACNA1G, CLEC4A, BLOC1S1, ADAMTS8, PPP1R9A, CEP68, ENTREP3, CD84, CD81, PSMB5, DDR2, ANKRD12, ZNF451,
AKT1, LARP1, SRPK3, CCT6A, ARHGEF18, IQGAP1, HESX1, CLCN7, HHLA1, ERBB3

Down-regulated or lower (129):
CD86, TNIP1, TCERG1, STAT5B, GART, ATXN2L, DNASE1L1, ZPBP, THAP11, CLPTM1, ASB4, ARF1, H3-3B, CAPN2, HLTF, ANKH, CPNE6, HPGDS, KIF14, IKBKE, MICALL1, CREBL2, PSMG1, DMC1, ARPC2,
CDC25A, ST3GAL5, GNPDA1, RFX5, ZZEF1, DDX27, HMGCR, APBA2, TJP1, NALF2, ATP5MJ, DUSP1, BBX, BAHCC1, DPP6, FTCD, COASY, KIAA0753, ME2, DLX4, ABHD2, GNPAT, ARNT, GRIA3, ELP1,
CCT5, FGF2, FPGT, TOR1A, PIP4K2B, EIF1, MRPL19, ASMT, ARL1, ATG2B, ZNF93, SHLD2, PIN1, NCK2, PAICS, HEBP1, CCR10, GFER, E2F3, ANKRA2, TSPAN4, HGFAC, GABRG2, TRAM2, ATP2C1,
FAM149B1, DDX19A, ZNF839, FXYD7, ARHGAP35, ABI2, IPO13, HEMK1, ALAD, ZYX, RPS6, ASTN1, AP1M2, DICER1, GATA3, GUCY1A2, ZSCAN12, DKK3, ALOX12B, SMNDC1, ATP6V1D, CAPG, HLA-DMA, HLF, BCLAF1,
BFAR, GAD1, CLEC1A, H6PD, AKAP9, ACOT7, YJU2, PRKACA, EED, ZNHIT1, ADAM22, SIRAL2, CRY2, MACF1, FKBP4, RAD9A, NT5DC2, TRIB1, COBLL1, ZRSR2, CHMP6, GIP, ARHGEF3, DSCC1, HLA-DRA,
POP4, GABRQ, EIF4EBP1, ZSCAN16

Gene set: CPD002 MCF7 24H-geldanamycin-10.0
